CPC006 PL21 6H-fk506-22.2
Homo sapiens, Enrichr library LINCS L1000 Chem Pert

Set type: genes differentially expressed after treatment with a drug or compound
Resource: https://clue.io/

Up-regulated or higher (100):
TRIB3, TALDO1, ZNF16, BMAL1, PTMA, CDH3, SPICE1, CTRB2, NRP2, FGF14, DRD2, SNCA, TNFAIP8, CDHR1, PIP4K2A, TRIM13, DAXX, TRPM3, BCAT2, C2CD2L, PPFIBP1, CD163, KHDRBS2, HHLA1, CLCNKB,
RFX1, STX1A, COL8A2, CASKIN2, BET1, TANC2, MVB12B, PTGDR, KDM3A, PIP, CFH, EPOR, EIF4B, TBC1D1, GJD2, DENND1C, HTR3A, ABCC8, DKFZP434A062, GRID2, PKP3, ASRGL1, CCL25, CEP76, EDRF1,
GNL3L, ANKRA2, PRKX, AAK1, CAPRIN1, BTF3P11, SLC27A3, GYS1, ANKRD26, UNC93B1, ADCYAP1, CYP2E1, IFNA2, ERLIN1, PPP2R5D, C2CD5, ADSL, COL1A2, DNTTIP2, CCNC, ADH5, APOF, KHDRBS1, PPP1R14B, PLCE1,
SLC30A10, JUN, TGFB3, ATP6V0C, ELP3, IDUA, TAPBPL, NEU2, SIGLEC8, HEATR1, AASS, OR1D2, DPM2, PROM1, ATP11A, DOCK6, CHRNG, MAGEB2, INPP5K, PLP1, INF2, SHB, CDC14A, DYNC2LI1, RBM15B

Down-regulated or lower (51):
ADAMTS7, APRT, ARHGAP26, ARL1, CACNA1C, CALHM2, CALM1, CALU, CCDC33, CCDC40, CCND3, CCNF, CHMP6, COBLL1, COG7, CRK, DCP1A, DCPS, DNAJC15, DSC3, EML3, ENPP4, ETHE1, GABRE, GCNT3,
HS3ST1, HSPH1, HTR5A, IDH3A, IFT122, ITIH4, KCNK7, NMT1, NR4A2, NRIP3, NTRK2, OLFML2B, P2RY14, P2RY2, PLXNB2, PPP1R7, RAB11B, RBCK1, RPL39L, SESN1, SINHCAF, SPEN, TNFRSF4, UBE3C, ZNF821,
ZNF83
